GPR179 knockdown 96h HEPG2
Homo sapiens, Enrichr library L1000 Kinase and GPCR Perturbations

Set type: genes differentially expressed after knockdown, knockout, mutation or overexpression of the named gene
Resource: https://clue.io/

Up-regulated or higher (300):
IGLL1, FARP2, PSMD5, RAPGEF2, CYSLTR1, HSPB6, VENTXP1, PRICKLE3, MCF2L2, TRPC6, CLEC7A, CYP2D6, TLE5, UNC5C, RAB28, GPR87, MC2R, TAS2R10, KIAA1654, ADAM3A, DESI1, NRG2, CSPG4, PLCH1, CSRP2,
MTMR7, DIAPH3, E2F2, ADAM5, GNRH1, TNFRSF9, ADRA1B, TMEM259, SPRING1, GPR27, TNNT3, MSMB, PRPS1L1, TBX10, NKX3-1, RAPSN, AFAP1, ANKRD36BP2, PMS2P4, PPP1R37, RPS21, MAZ, SULT2A1, DCAF11, CSRNP3,
CFAP43, TNNI3K, ABCA2, RRBP1, ODZ3, RFPL1, NECTIN2, RFX1, ERCC4, ZNF81, ANKRD26, DNAH7, GLRA3, RERE, THRA, DIAPH2-AS1, LOC100131298, EXOC7, EIF3B, ZDHHC11, PRKAA1, GPR85, ABCA5, CEACAM8, CDY1,
SLC4A10, GIT2, CDK14, IFNA8, TAS2R14, E2F8, FCAR, EBLN2, LOC51145, SRGAP3, BNIP2, YWHAH-AS1, ARHGAP44, TBX5, THAP3, VHL, TBL1Y, TTTY2, SYCP1, AGPAT4, KLHDC2, AHDC1, ARL15, CAMK1G, IKZF4,
BBS7, ZNF287, SHBG, SCARF1, MYL4, FCF1, ANP32CP, FAM135A, PDPR, LRRTM4, CREB5, CD19, OR7E87P, SPRED2, APOC2, ASMTL-AS1, CDH13, ZNF839, ELOA2, SUSD5, ADAMTS20, MASP2, CNR2, GALR1, CNOT4,
ADGRL3, GRM5, WNT8B, DRICH1, PLA2G2A, GUCY1B2, TOX4, TXLNG, MTAP, PAH, CROCC, CLEC4M, RARS2, PHC3, HOXA6, AGBL3, TRPC5, LPAR4, FAM8A1, KRAS, UPF1, WEE1, AKT2, NOX3, DOHH,
EDC3, RBBP9, ATP4A, GSTCD, SLC1A3, GALR2, SNCB, COPB2, PRKN, USP3, AFF3, MAPKAPK5-AS1, OSR2, LOC100505960, ABCC8, TLE4, RPL23AP53, PPP5C, FLT4, ADRB1, PRMT8, CPSF1, WDR41, FKBP8, SRSF8,
DLGAP2, KRTAP9-9, FAT2, FLJ21369, PPP4R4, BCL7A, LILRB4, TM7SF3, ATP2B3, C8G, AFDN, RAB9BP1, BCL2, TMPRSS11E, IFT54, NPY6RP, PTPRF, PBOV1, RAD52, TNNI3, MAGEB3, YTHDC1, TEX14, TBXA2R, TRAF3IP2,
SORCS3, HSD17B6, ZNF674, DGCR2, PLSCR2, HNRNPA3P1, RPH3A, COL9A1, CHRND, H2BC17, PCDHGA1, RASGRP2, SERPIND1, CFAP410, YEATS2, TESPA1, GAB1, CDK3, PRB4, IMPG2, ADTRP, MNAT1, KRTAP4-7, FAM3A, C8A,
RPUSD2, PSG3, ATF7IP, TCF12, MTNR1B, DRD3, CDADC1, RASA3, RBMY2FP, CRYAA, WDR62, ZNF355P, MSH4, DOT1L, PKN2, RALGAPA1, MTSS1, NYX, NEU3, F2RL2, IKZF1, KRT4, OR2B6, CAMKK2, SCN2A,
TRMT9B, TP63, MGC13053, TMEM267, NTF3, GOLGA6A, GAL3ST1, SPATA31F2P, HOXA3, ALOX15B, TADA3, PTTG2, TEX12, CLCA3P, ELOVL5, ADGB, PPP1R14B, TGFBRAP1, KLF8, KLRA1P, TIAM2, ZNF80, SPTB, BRME1, HECW1,
ZNF682, JRK, GUCA2B, PLAAT2, IL5RA, TNFSF18, PCDHB17P, HCN2, FASN, PLA2R1, OR7C1, DKFZP434C153, USP24, LMAN1L, PKD1L1-AS1, CBLC, PPP2R5D, CACNA1G, FABP7, OR2F2, RAD51AP1, C2orf68, SIRT5, ZNF208, XYLB

Down-regulated or lower (300):
AAGAB, FGF6, UTP18, STAT3, COMMD9, RPL7A, SNU13, CDK4, SCNN1D, GPD2, RPL21, VDR, PCNP, SEMA3B, DELE1, CHL1, WDR55, LDB1, SPCS1, KLF1, TMEM184C, NXT1, FAM171A1, ZBTB5, BLTP2,
PHLDB1, TUBA1C, PINK1, CAPN7, USPL1, GPR37L1, MAPK11, HSPA8, ASAP1-IT1, POP1, GLRX3, DLX6, MYO5C, KIF5C, CFL1, RCN2, POLR1G, RABGGTA, NALF2, UFM1, MYOD1, KRT8, NAP1L1, PFKFB2, WDCP,
CADM4, RPS10, RPL9, TTLL3, BFAR, MCRS1, SRP54, FUT8, EPCAM, P3H1, TRIM37, RPL32, ATG4B, MYNN, EIF4EBP2, FRS3, NIPAL2, SLC34A1, ING1, HMGA1, CCNL1, CNBP, ASB13, HLA-DRB6, LTN1,
PUS7L, PA2G4, NBR1, TSC22D2, SDHB, RPS15, UNC119, WAC, C14ORF56, NPTXR, CRBN, PHKG2, APEX2, PIN4, PPIA, RPS18, TSFM, OR1A1, ITGB5, ATOSB, SELL, SEPTIN7, FAM106A, TPCN1, FAM182A,
TRPC1, RPL41, CPNE7, SMURF2, ERBIN, KCNG1, RGS9, KRT19P2, MAPKAPK5, EIF3J, SLC19A2, TBCE, TEX30, MAP1LC3B, CLEC4A, SLC41A3, RANBP10, ZFTA, CCDC40, CRYGD, PSMC5, COG4, ATP6V0B, SLC37A4, EHMT2,
FN1, RALGAPB, TJP2, OR1F1, USP6NL, UPF3B, ARIH2, ARMCX3, MPPED1, MN1, EXOSC4, TUSC2, PRKAG1, BANP, MATR3, ZBTB38, AEN, SS18, TVP23B, DSP, CCDC33, PIERCE1, ITCH, SEPTIN4, PYHIN1,
AREL1, RNF8, KCNC3, RASA1, NMRK2, LOC100129648, SPANXC, YTHDF2, PDE1A, RPS23, CLCN1, C6orf47, PIWIL2, GPX5, KRTAP5-9, CT62, SRSF10, SPHK2, UBA3, RERGL, CTTN, DSG1, ST3GAL2, RPS6KA4, COL4A4,
GLE1, KCNK7, DUX1, CLTB, OR7A17, ENG, AOC4P, ASTN2, KDM5C, SRSF5, PLIN2, RPL23A, ATP1B3, SPDL1, SNX6, TOR1A, ZSCAN32, LRP8, RPS24, DMTF1, ITSN2, PIK3R4, SUPT20H, RETREG3, COX7A1,
CLIC5, RPP38, ABCA8, TPT1, RBMS2, RPLP1, SARAF, RPS16, PEX16, LRRC75B, RPL30, MRM1, RABIF, TMEM50A, DNTTIP2, FGF16, IST1, RPS15A, MRM2, EXOSC2, SLC7A6, SLC5A2, RPS13, RCE1, PSEN2,
CRELD1, ASPA, RPLP0, WHRN, COQ2, GDE1, CYTH3, GTF2E1, PADI1, C1orf216, RPS12, KRT83, LCMT2, NAGLU, ENTPD2, ZDHHC6, TBC1D29P, CA5B, B4GALNT1, DLEU1, TAOK2, ACOT11, LIMK1, MINDY2, HIF1A,
TRIB1, NUMB, INSL6, MYB, CYP2R1, ATP13A2, HOXC5, SLC22A8, DENND4C, MED14, SETX, PLEK2, THAP12, GAPDH, GHR, LANCL1, OSBPL10, TIAL1, RPS4X, H1-6, CDKN1A, TRAV8-3, TTC4, PPARG, PSPN,
RNASEL, PUF60, SS18L1, AK1, CCR2, GATA2, EEF1A1, S100A13, CNNM2, RTEL1, MGMT, PRKRA, ZNF276, RNF111, SON, E2F1, INSIG2, FCMR, PGM5, ZDHHC8BP, REM1, ZC3H14, GOSR1, ROS1, PIK3C2B
